# BRD-K64642496_-666_VCAP_24.0_h_40.0_um

Organism: Homo sapiens
Source: Harmonizome dataset LINCS L1000 CMAP Signatures of Differentially Expressed Genes for Small Molecules
Set type: small molecule perturbation
Association: gene-small molecule associations by differential expression of gene following small molecule perturbation
Measurement: gene expression by L1000 assay

Increased expression (83):
- COPA (coat protein complex I subunit alpha)
- AMIGO2 (adhesion molecule with Ig like domain 2)
- 1060P11.3
- RNF128 (ring finger protein 128)
- CXCR4 (C-X-C motif chemokine receptor 4)
- FRY (FRY microtubule binding protein)
- WSB1 (WD repeat and SOCS box containing 1)
- RUNX1T1 (RUNX1 partner transcriptional co-repressor 1)
- SERPINA1 (serpin family A member 1)
- IL13RA1 (interleukin 13 receptor subunit alpha 1)
- MYO1D (myosin ID)
- VEGFA (vascular endothelial growth factor A)
- HLA-DQA1 (major histocompatibility complex, class II, DQ alpha 1)
- GRB10 (growth factor receptor bound protein 10)
- SULF1 (sulfatase 1)
- MFAP5 (microfibril associated protein 5)
- ABHD4 (abhydrolase domain containing 4, N-acyl phospholipase B)
- TGFBR2 (transforming growth factor beta receptor 2)
- IRS1 (insulin receptor substrate 1)
- ALOX5AP (arachidonate 5-lipoxygenase activating protein)
- NIBAN1 (niban apoptosis regulator 1)
- DST (dystonin)
- PXN (paxillin)
- COL4A5 (collagen type IV alpha 5 chain)
- ACKR3 (atypical chemokine receptor 3)
- CA2 (carbonic anhydrase 2)
- IGFBP5 (insulin like growth factor binding protein 5)
- SERPINA3 (serpin family A member 3)
- PLBD1 (phospholipase B domain containing 1)
- FN1 (fibronectin 1)
- CLIC4 (CLIC family member 4)
- GFPT1 (glutamine--fructose-6-phosphate transaminase 1)
- FEZ1 (fasciculation and elongation protein zeta 1)
- XIST (X inactive specific transcript)
- WARS1 (tryptophanyl-tRNA synthetase 1)
- TFF1 (trefoil factor 1)
- MARS1 (methionyl-tRNA synthetase 1)
- NUPR1 (nuclear protein 1, transcriptional regulator)
- CBS (cystathionine beta-synthase)
- CCPG1 (cell cycle progression 1)
- RCBTB2 (RCC1 and BTB domain containing protein 2)
- RGCC (regulator of cell cycle)
- SYNE3 (spectrin repeat containing nuclear envelope family member 3)
- TOX3 (TOX high mobility group box family member 3)
- EMP1 (epithelial membrane protein 1)
- ADM (adrenomedullin)
- TRPS1 (transcriptional repressor GATA binding 1)
- FBN2 (fibrillin 2)
- CHST1 (carbohydrate sulfotransferase 1)
- KRT15 (keratin 15)
- MYOF (myoferlin)
- NCF2 (neutrophil cytosolic factor 2)
- DDIT4 (DNA damage inducible transcript 4)
- CHST15 (carbohydrate sulfotransferase 15)
- ARHGEF2 (Rho/Rac guanine nucleotide exchange factor 2)
- MTHFD2 (methylenetetrahydrofolate dehydrogenase (NADP+ dependent) 2, methenyltetrahydrofolate cyclohydrolase)
- JUN (Jun proto-oncogene, AP-1 transcription factor subunit)
- AARS1 (alanyl-tRNA synthetase 1)
- SLC7A11 (solute carrier family 7 member 11)
- SLC38A1 (solute carrier family 38 member 1)
- TPP1 (tripeptidyl peptidase 1)
- SEMA3C (semaphorin 3C)
- CAPG (capping actin protein, gelsolin like)
- TPD52 (tumor protein D52)
- EIF4EBP1 (eukaryotic translation initiation factor 4E binding protein 1)
- FHL1 (four and a half LIM domains 1)
- CAMK2N1 (calcium/calmodulin dependent protein kinase II inhibitor 1)
- PSAT1 (phosphoserine aminotransferase 1)
- CARS1 (cysteinyl-tRNA synthetase 1)
- PAWR (pro-apoptotic WT1 regulator)
- HERPUD1 (homocysteine inducible ER protein with ubiquitin like domain 1)
- BTG2 (BTG anti-proliferation factor 2)
- IGFBP3 (insulin like growth factor binding protein 3)
- S100A8 (S100 calcium binding protein A8)
- ROBO1 (roundabout guidance receptor 1)
- SEL1L (SEL1L adaptor subunit of SYVN1 ubiquitin ligase)
- ENO2 (enolase 2)
- SOX4 (SRY-box transcription factor 4)
- SARS1 (seryl-tRNA synthetase 1)
- HMOX1 (heme oxygenase 1)
- MDFIC (MyoD family inhibitor domain containing)
- PCK2 (phosphoenolpyruvate carboxykinase 2, mitochondrial)
- HEY1 (hes related family bHLH transcription factor with YRPW motif 1)

Decreased expression (92):
- RPA3 (replication protein A3)
- ATP5IF1 (ATP synthase inhibitory factor subunit 1)
- MAD2L1 (mitotic arrest deficient 2 like 1)
- PBK (PDZ binding kinase)
- DNAJA1 (DnaJ heat shock protein family (Hsp40) member A1)
- TUBB3 (tubulin beta 3 class III)
- CDC25A (cell division cycle 25A)
- SNRNP25 (small nuclear ribonucleoprotein U11/U12 subunit 25)
- YTHDF2 (YTH N6-methyladenosine RNA binding protein F2)
- SPINK2 (serine peptidase inhibitor Kazal type 2)
- SUV39H1 (SUV39H1 histone lysine methyltransferase)
- TARP (TCR gamma alternate reading frame protein)
- TMX4 (thioredoxin related transmembrane protein 4)
- SCAND1 (SCAN domain containing 1)
- AURKA (aurora kinase A)
- NUTF2 (nuclear transport factor 2)
- ISG15 (ISG15 ubiquitin like modifier)
- CAPZA2 (capping actin protein of muscle Z-line subunit alpha 2)
- AHCY (adenosylhomocysteinase)
- HSPA4 (heat shock protein family A (Hsp70) member 4)
- PLK1 (polo like kinase 1)
- TSPAN8 (tetraspanin 8)
- PTTG1 (PTTG1 regulator of sister chromatid separation, securin)
- CCNF (cyclin F)
- CDKN3 (cyclin dependent kinase inhibitor 3)
- BAZ1A (bromodomain adjacent to zinc finger domain 1A)
- CDK1 (cyclin dependent kinase 1)
- NAA15 (N-alpha-acetyltransferase 15, NatA auxiliary subunit)
- IFI6 (interferon alpha inducible protein 6)
- ASAH1 (N-acylsphingosine amidohydrolase 1)
- LUC7L3 (LUC7 like 3 pre-mRNA splicing factor)
- PPIG (peptidylprolyl isomerase G)
- MYCBP (MYC binding protein)
- FAS (Fas cell surface death receptor)
- HPRT1 (hypoxanthine phosphoribosyltransferase 1)
- LY6E (lymphocyte antigen 6 family member E)
- DCXR (dicarbonyl and L-xylulose reductase)
- EIF1AY (eukaryotic translation initiation factor 1A Y-linked)
- EBP (EBP cholestenol delta-isomerase)
- CCNA2 (cyclin A2)
- GGH (gamma-glutamyl hydrolase)
- ARL6IP1 (ARL6 interacting reticulophagy regulator 1)
- HOXC6 (homeobox C6)
- FAM111A (FAM111 trypsin like peptidase A)
- PNP (purine nucleoside phosphorylase)
- DKK1 (dickkopf Wnt signaling pathway inhibitor 1)
- TACC3 (transforming acidic coiled-coil containing protein 3)
- HMMR (hyaluronan mediated motility receptor)
- NCAPG (non-SMC condensin I complex subunit G)
- ATP5ME (ATP synthase membrane subunit e)
- CCNB2 (cyclin B2)
- H2BC12 (H2B clustered histone 12)
- TYMS (thymidylate synthetase)
- PRDX2 (peroxiredoxin 2)
- KIF2C (kinesin family member 2C)
- PPP2R3C (protein phosphatase 2 regulatory subunit B''gamma)
- LSM4 (LSM4 homolog, U6 small nuclear RNA and mRNA degradation associated)
- PTP4A2 (protein tyrosine phosphatase 4A2)
- DLGAP5 (DLG associated protein 5)
- RCC1 (regulator of chromosome condensation 1)
- NDC80 (NDC80 kinetochore complex component)
- UBE2S (ubiquitin conjugating enzyme E2 S)
- JPT1 (Jupiter microtubule associated homolog 1)
- CBX3 (chromobox 3)
- PCNA (proliferating cell nuclear antigen)
- FASTKD5 (FASTK mitochondrial RNA regulator 5)
- HSPA8 (heat shock protein family A (Hsp70) member 8)
- STMN1 (stathmin 1)
- TUBB4B (tubulin beta 4B class IVb)
- PTMA (prothymosin alpha)
- BUB3 (BUB3 mitotic checkpoint protein)
- UBE2C (ubiquitin conjugating enzyme E2 C)
- EIF4E (eukaryotic translation initiation factor 4E)
- RPS4Y1 (ribosomal protein S4 Y-linked 1)
- PPA1 (inorganic pyrophosphatase 1)
- OLFM1 (olfactomedin 1)
- PSME1 (proteasome activator subunit 1)
- CKS2 (CDC28 protein kinase regulatory subunit 2)
- CDC45 (cell division cycle 45)
- SMC4 (structural maintenance of chromosomes 4)
- BIRC5 (baculoviral IAP repeat containing 5)
- GTSE1 (G2 and S-phase expressed 1)
- CALM1 (calmodulin 1)
- PRPS2 (phosphoribosyl pyrophosphate synthetase 2)
- SMS (spermine synthase)
- KPNA2 (karyopherin subunit alpha 2)
- NDUFC1 (NADH:ubiquinone oxidoreductase subunit C1)
- CBR3 (carbonyl reductase 3)
- H4C3 (H4 clustered histone 3)
- NME4 (NME/NM23 nucleoside diphosphate kinase 4)
- LIG1 (DNA ligase 1)
- MELK (maternal embryonic leucine zipper kinase)
